norcyclobenzaprine-2830
Homo sapiens, Enrichr library Old CMAP

Set type: genes differentially expressed after treatment with a drug or compound
Resource: http://www.broadinstitute.org/cmap/

Up-regulated or higher (100):
- ACACB (acetyl-CoA carboxylase beta)
- ACTL8 (actin like 8)
- ASAP3 (ArfGAP with SH3 domain, ankyrin repeat and PH domain 3)
- ATM (ATM serine/threonine kinase)
- BCL2L10 (BCL2 like 10)
- BHLHE40 (basic helix-loop-helix family member e40)
- BLTP3B (bridge-like lipid transfer protein family member 3B)
- BRF1 (BRF1 general transcription factor IIIB subunit)
- CASP2 (caspase 2)
- CCL22 (C-C motif chemokine ligand 22)
- CCNG2 (cyclin G2)
- CDC25C (cell division cycle 25C)
- CDC42BPA (CDC42 binding protein kinase alpha)
- CDKAL1 (CDKAL1 threonylcarbamoyladenosine tRNA methylthiotransferase)
- CFAP43 (cilia and flagella associated protein 43)
- CROCC (ciliary rootlet coiled-coil, rootletin)
- CTRL (chymotrypsin like)
- CXCR4 (C-X-C motif chemokine receptor 4)
- CYP51A1 (cytochrome P450 family 51 subfamily A member 1)
- DDIT4 (DNA damage inducible transcript 4)
- DEPDC5 (DEP domain containing 5, GATOR1 subcomplex subunit)
- DGCR8 (DGCR8 microprocessor complex subunit)
- DIO2 (iodothyronine deiodinase 2)
- DNAAF1 (dynein axonemal assembly factor 1)
- EGFR (epidermal growth factor receptor)
- EIF1 (eukaryotic translation initiation factor 1)
- ELK3 (ETS transcription factor ELK3)
- ELOVL5 (ELOVL fatty acid elongase 5)
- EPOR (erythropoietin receptor)
- ERP44 (endoplasmic reticulum protein 44)
- FAM174B (family with sequence similarity 174 member B)
- FLCN (folliculin)
- GINS4 (GINS complex subunit 4)
- GLS (glutaminase)
- GNL3L (G protein nucleolar 3 like)
- HAAO (3-hydroxyanthranilate 3,4-dioxygenase)
- HMGCR (3-hydroxy-3-methylglutaryl-CoA reductase)
- HMGCS1 (3-hydroxy-3-methylglutaryl-CoA synthase 1)
- HPX (hemopexin)
- HSD17B7 (hydroxysteroid 17-beta dehydrogenase 7)
- IDI1 (isopentenyl-diphosphate delta isomerase 1)
- IGLJ3 (immunoglobulin lambda joining 3)
- IL11RA (interleukin 11 receptor subunit alpha)
- INSIG1 (insulin induced gene 1)
- KCNH2 (potassium voltage-gated channel subfamily H member 2)
- KDM4C (lysine demethylase 4C)
- KLHL24 (kelch like family member 24)
- LDLR (low density lipoprotein receptor)
- LPIN1 (lipin 1)
- LRP3 (LDL receptor related protein 3)
- LRRFIP1 (LRR binding FLII interacting protein 1)
- MBOAT7 (membrane bound acylglycerophosphatidylinositol O-acyltransferase MBOAT7)
- MDM2 (MDM2 proto-oncogene)
- MFSD6 (major facilitator superfamily domain containing 6)
- MSMO1 (methylsterol monooxygenase 1)
- MVK (mevalonate kinase)
- MYL4 (myosin light chain 4)
- MYL6 (myosin light chain 6)
- N4BP3 (NEDD4 binding protein 3)
- NDUFA2 (NADH:ubiquinone oxidoreductase subunit A2)
- NEDD9 (neural precursor cell expressed, developmentally down-regulated 9)
- NFKBIL1 (NFKB inhibitor like 1)
- NME5 (NME/NM23 family member 5)
- NR2F1 (nuclear receptor subfamily 2 group F member 1)
- NR4A1 (nuclear receptor subfamily 4 group A member 1)
- NSUN6 (NOP2/Sun RNA methyltransferase 6)
- PBXIP1 (PBX homeobox interacting protein 1)
- PCDHGC3 (protocadherin gamma subfamily C, 3)
- PLA2G3 (phospholipase A2 group III)
- PLIN2 (perilipin 2)
- PMCHL1 (pro-melanin concentrating hormone like 1 (pseudogene))
- PVR (PVR cell adhesion molecule)
- RABGAP1 (RAB GTPase activating protein 1)
- RANBP3 (RAN binding protein 3)
- RCBTB2 (RCC1 and BTB domain containing protein 2)
- RDH11 (retinol dehydrogenase 11)
- RELB (RELB proto-oncogene, NF-kB subunit)
- RETN (resistin)
- RFXAP (regulatory factor X associated protein)
- RNFT1 (ring finger protein, transmembrane 1)
- RUFY3 (RUN and FYVE domain containing 3)
- RUNX1 (RUNX family transcription factor 1)
- SCAI (suppressor of cancer cell invasion)
- SEC24D (SEC24 homolog D, COPII component)
- SLC16A3 (solute carrier family 16 member 3)
- SLC2A6 (solute carrier family 2 member 6)
- SPP1 (secreted phosphoprotein 1)
- SPTLC2 (serine palmitoyltransferase long chain base subunit 2)
- SQLE (squalene epoxidase)
- ST3GAL4 (ST3 beta-galactoside alpha-2,3-sialyltransferase 4)
- TENT5C (terminal nucleotidyltransferase 5C)
- TLR2 (toll like receptor 2)
- TMOD2 (tropomodulin 2)
- TNFAIP3 (TNF alpha induced protein 3)
- TNFRSF8 (TNF receptor superfamily member 8)
- TRIM2 (tripartite motif containing 2)
- VPS50 (VPS50 subunit of EARP/GARPII complex)
- ZFYVE9 (zinc finger FYVE-type containing 9)
- ZNF423 (zinc finger protein 423)
- ZNF652 (zinc finger protein 652)

Down-regulated or lower (100):
- ABHD18 (abhydrolase domain containing 18)
- ACTN4 (actinin alpha 4)
- ACVR2B (activin A receptor type 2B)
- ALG12 (ALG12 alpha-1,6-mannosyltransferase)
- AMPD2 (adenosine monophosphate deaminase 2)
- AP1G2 (adaptor related protein complex 1 subunit gamma 2)
- ASH1L (ASH1 like histone lysine methyltransferase)
- ATG9A (autophagy related 9A)
- BOLA1 (bolA family member 1)
- CA5BP1 (carbonic anhydrase 5B pseudogene 1)
- CBX7 (chromobox 7)
- CHKB (choline kinase beta)
- CHST10 (carbohydrate sulfotransferase 10)
- CLN6 (CLN6 transmembrane ER protein)
- CNGB3 (cyclic nucleotide gated channel subunit beta 3)
- CPSF7 (cleavage and polyadenylation specific factor 7)
- CPTP (ceramide-1-phosphate transfer protein)
- CTDP1 (CTD phosphatase 1)
- DNAAF2 (dynein axonemal assembly factor 2)
- DNMT3B (DNA methyltransferase 3 beta)
- DRC9 (dynein regulatory complex subunit 9)
- EPB41L5 (erythrocyte membrane protein band 4.1 like 5)
- EYA2 (EYA transcriptional coactivator and phosphatase 2)
- FAM50B (family with sequence similarity 50 member B)
- FAR2 (fatty acyl-CoA reductase 2)
- FOXRED2 (FAD dependent oxidoreductase domain containing 2)
- FSTL3 (follistatin like 3)
- GK3 (glycerol kinase 3)
- GLS2 (glutaminase 2)
- GYS1 (glycogen synthase 1)
- H2AC17 (H2A clustered histone 17)
- H4C4 (H4 clustered histone 4)
- HIRA (histone cell cycle regulator)
- HLA-DRB1 (major histocompatibility complex, class II, DR beta 1)
- HTR1E (5-hydroxytryptamine receptor 1E)
- ILKAP (ILK associated serine/threonine phosphatase)
- ITGA2 (integrin subunit alpha 2)
- ITPKB (inositol-trisphosphate 3-kinase B)
- ITPRID2 (ITPR interacting domain containing 2)
- KIF18B (kinesin family member 18B)
- KLK5 (kallikrein related peptidase 5)
- LINS1 (lines homolog 1)
- LOC100291860
- LOC728855
- LRP5 (LDL receptor related protein 5)
- LYPLA2P1 (LYPLA2 pseudogene 1)
- MAMLD1 (mastermind like domain containing 1)
- MBTD1 (mbt domain containing 1)
- MCAT (malonyl-CoA-acyl carrier protein transacylase)
- MED9 (mediator complex subunit 9)
- METTL16 (methyltransferase 16, RNA N6-adenosine)
- MINDY1 (MINDY lysine 48 deubiquitinase 1)
- MIS18BP1 (MIS18 binding protein 1)
- MSL1 (MSL complex subunit 1)
- MYO1D (myosin ID)
- NBEAL2 (neurobeachin like 2)
- PADI2 (peptidyl arginine deiminase 2)
- PHEX (phosphate regulating endopeptidase X-linked)
- PLEC (plectin)
- PLEKHB1 (pleckstrin homology domain containing B1)
- PMM1 (phosphomannomutase 1)
- PPP1R13L (protein phosphatase 1 regulatory subunit 13 like)
- PPP6R1 (protein phosphatase 6 regulatory subunit 1)
- PRKCD (protein kinase C delta)
- PRKX (protein kinase cAMP-dependent X-linked catalytic subunit)
- PROS1 (protein S)
- PRPH (peripherin)
- PTDSS2 (phosphatidylserine synthase 2)
- PTPN9 (protein tyrosine phosphatase non-receptor type 9)
- PYGB (glycogen phosphorylase B)
- RAPGEFL1 (Rap guanine nucleotide exchange factor like 1)
- RHOF (ras homolog family member F, filopodia associated)
- RHPN1-AS1 (RHPN1 antisense RNA 1)
- RPAIN (RPA interacting protein)
- SCN1B (sodium voltage-gated channel beta subunit 1)
- SGTA (small glutamine rich tetratricopeptide repeat co-chaperone alpha)
- SLC25A21 (solute carrier family 25 member 21)
- SMG9 (SMG9 nonsense mediated mRNA decay factor)
- SPATA20 (spermatogenesis associated 20)
- SPIDR (scaffold protein involved in DNA repair)
- SUV39H2 (SUV39H2 histone lysine methyltransferase)
- TAF4B (TATA-box binding protein associated factor 4b)
- TARP (TCR gamma alternate reading frame protein)
- TLE5 (TLE family member 5, transcriptional modulator)
- TMEM177 (transmembrane protein 177)
- TNRC6B (trinucleotide repeat containing adaptor 6B)
- TOP6BL (TOP6B like initiator of meiotic double strand breaks)
- TRAIP (TRAF interacting protein)
- TRMT13 (tRNA methyltransferase 13)
- TRMT2A (tRNA methyltransferase 2A)
- TUBA3D (tubulin alpha 3d)
- USP20 (ubiquitin specific peptidase 20)
- VASH2 (vasohibin 2)
- WDR18 (WD repeat domain 18)
- WLS (Wnt ligand secretion mediator)
- XRCC3 (X-ray repair cross complementing 3)
- YAP1 (Yes1 associated transcriptional regulator)
- ZBTB48 (zinc finger and BTB domain containing 48)
- ZCWPW1 (zinc finger CW-type and PWWP domain containing 1)
- ZNF16 (zinc finger protein 16)
